Organism: Homo sapiens
Source: Harmonizome dataset LINCS L1000 CMAP CRISPR Knockout Consensus Signatures
Set type: gene perturbation
Association: gene-gene associations by differential expression of gene A following perturbation of gene B
Measurement: gene expression by L1000 assay

Increased expression (250):
DEGS1, RNF144A, ZDHHC6, LSM5, CTBP2, CDH1, SPINT2, EPCAM, TSPAN8, SCG5, PLIN2, LAMP5, FIS1, CDC42EP3, CHN2, PAK1, CYP1B1, AKR7A2, ADGRF5, DDAH1, IGF1, MLPH, ZBTB18, DACH1, BANK1,
PLA1A, GREB1, SIDT2, IGFBP5, CYFIP2, TM7SF2, WDR7, TFF1, SCNN1A, OLFML3, CLGN, UBR4, ZCCHC24, MCAM, SNHG32, SLC3A1, CRISPLD2, ACSL1, ICAM2, GOLGA8H, OLFM4, TMSB15A, PDCD4, THY1, NID2,
MAGED1, TNFSF13B, CLEC11A, ENPP2, COL14A1, AFF1, ITGA4, NVL, C7, NPY1R, SLC7A8, STEAP1, TTC39A, ANPEP, MMP1, LGR4, ARMCX1, PPP3CA, GLOD4, CPT1A, TXNDC9, KDR, GDF15, AKR7A3, ACP3,
PBLD, BRD8, CD320, CCL21, ARG2, RBM47, SORD, AGTR1, GGCT, ZNF217, TFF3, COL16A1, NTS, GPR183, MATN2, EEF1D, COL9A2, TMEM131, ADGRL4, KLK2, POLD3, GBA1LP, CD93, GUSB, TRIB2,
SMS, XYLT1, SYNE2, SCUBE2, ISYNA1, CLDN3, SULT1C2, PNMA1, TIMM9, LDOC1, NEFH, PDZRN3, KLK3, RRAGA, RERE, PLAT, TIMM17B, ENPP4, PHF20, HMGB2, PTGER3, ASRGL1, FKBP9, HMGB3, TSPYL5,
DNALI1, GALC, INSIG1, ESYT1, TMX4, THAP12, GALNT11, SLC37A4, ZNF532, CTDSP1, LSM2, GSTT2, CEP15, HLA-DPA1, PCGF2, NUMA1, FAM111A, LRRC15, WT1, WDTC1, RGS5, SHTN1, FADS1, SFTPA2, OXA1L,
APPBP2, LDB2, CUTA, COL4A3, IARS2, SH3YL1, TRIM8, EGR3, SHLD2, REG1A, ACAA2, GLB1L2, CLIP2, PENK, DHCR24, COMP, BAHCC1, BSCL2, TMC5, PRKACB, CXCL12, CDKN1C, HOXC6, SPAST, SH3BP4,
OSBPL8, EHMT2, RDH11, SQLE, PLXNC1, RAPSN, TNS1, PHGDH, TNS2, EPHX1, MICU2, ITPK1, TMEM106C, GCA, ALCAM, ATMIN, RTN3, TST, FCER2, ACP5, ARHGAP29, SLIT2, SLCO4C1, HPN, LPCAT1,
NCAPD3, EPHB2, ECHS1, HNRNPH2, RPS6KA2, EDNRA, SAMSN1, PLAAT3, PDE1A, FAAH, SC5D, GOLM1, KHK, NBL1, HADHA, SUPT16H, SEC31A, UVRAG, IL1R1, AOC1, BCHE, GSPT2, FHOD1, MYO1D, ERI2,
MYCN, MAF, NAXD, C14orf132, ELOVL6, SPON2, HSD17B4, PIKFYVE, RALGAPA1, ARL3, OTUD3, SKIC2, PRUNE1, NR2F2, PMEL, UCP2, NPY, LIPT1, ARMCX5, WASHC4, CDH6, AAMDC, ADIRF, SFRP4, CPVL

Decreased expression (248):
S100A8, S100A9, S100A7, KRT13, SPRR3, IKBKE, SPRR1B, PERP, RGCC, KRT5, ADM, SPRR1A, BMP4, DKK1, PI3, CD59, CSRP3, CLU, KRT6A, AQP3, CA2, LY6D, LTF, ANXA1, ITGA6,
SLN, ATF3, KRT6B, SIK1, DSG3, LYPD3, SPRR2B, KRT23, SLPI, SLC1A3, MYBPC1, TM4SF1, CD14, AKR1B10, CLCA4, KRT15, MAP7, NRCAM, SPINK5, S100A2, HOPX, FGFBP1, SERPINB5, CHI3L1, MAGEA3,
FN1, TP63, IL32, GLTP, DUSP1, GLUL, KRT16, ETHE1, CSTA, HACD1, NIBAN1, ISG20, RHOBTB3, FABP4, TRIM29, ELL2, PDE4B, SYNGR3, FABP7, DHRS2, C1S, FNDC3B, IL1RN, SERPINB1, CTTN,
FOXC1, KRT17, CHI3L2, NRIP3, MCL1, EMP1, CD163, CXCL10, ID3, KRT14, S100P, S100A10, CTSB, TLK2, SAT1, CRK, CXCL8, FHL1, MMP7, PKP1, IVL, TPM4, CLEC2B, RTN2, DUSP5,
SLC39A14, TRAM1, SLC38A1, ANGPT1, HLA-B, F3, MYL1, ACTA1, BSG, IFI27, NAMPT, PLA2G2A, DNAJA3, PPP1R15A, PRNP, DSC2, EFEMP1, TMPRSS11E, PSCA, IFI16, AIM2, FAIM, CLCA2, KLF9, KLF6,
RBMS1, SSBP2, SCD5, PAX6, FABP5, TNNC1, PSAP, PLBD1, ANXA2P2, PDP1, REEP5, PTHLH, CRISP3, ABLIM1, KLF4, CRCT1, CD99, NRN1, TTN, CRYAB, RAB1A, TMEM158, PMP22, FERMT1, EDEM3,
C3, MMP9, RHCG, GPRC5A, BAALC, SPINK2, CYP27B1, PRMT1, GABRP, CADM1, OPHN1, C1RL, CALML3, KLF5, AP1S1, TRIM16, PITX1, MAN1A1, MB, NDFIP1, JUNB, SLC35G2, MYOT, TCTN2, CP,
FCGBP, TMEM45A, CTSS, FOXF2, ADA, LRRC59, SIRT3, TUBB2A, HSPB8, PNO1, PDAP1, HERPUD1, GNA13, DMD, VSIG4, CAMK2N1, CORO1A, RFTN1, FOXD1, MIR22HG, SCRG1, GBP2, RAB14, CEBPB, C1QA,
MSX1, GBP1, MAGEA12, SLC16A1, MYL2, PEA15, BCL6, NCK1, CLIP1, RAD23B, PAM, GJA1, AK4, PLAUR, RRS1, SUB1, PKIA, C1R, MYC, YBX3, ORM1, SSX1, SPRING1, SNX7, SERPINB3,
HP, AGT, CCL14, PRKD3, UQCRC2, BCAT1, ALDH5A1, HPGD, GYPC, CHIT1, MREG, TAGLN2, NOP16, HS2ST1, PLCB1, XPO7, HLA-F, SMPX, RSL1D1, ADAM10, MYOF, LCN2, YIPF5

Gene list: NUCB2
nucleobindin 2. This gene encodes a protein with a suggested role in calcium level maintenance, eating regulation in the hypothalamus, and release of tumor necrosis factor from vascular endothelial cells. This protein binds calcium and has EF-folding domains. [provided by RefSeq, Oct 2011] (NCBI Entrez Gene Database, 4925)
Link: https://ncbi.nlm.nih.gov/gene/4925
